MCF7 RIGOSERTIB 1ΜM 24H
Homo sapiens, Enrichr library Sciplex Drug Perturbation Signatures 2025

Set type: genes differentially expressed after treatment with a drug or compound
Resource: https://jaspar.elixir.no/

Up-regulated or higher (500):
CDC42BPA, RAB7A, PYGB, CCND1, SKIL, RHOD, MYL12A, GABPB2, CSRP1, GDF15, SLC71A2, METAP2, FUT8, CAMK1D, KIAA1217, NCOR2, PIK3R1, TPT1, HSPA4, SLCO3A1, PHACTR2, FBXW7, WASHC4, NDUFS6, UGDH,
ARIH1, CAPN8, TRAF3, ABL2, SPG11, SMAD3, RPS11, YTHDF1, UBE2D2, CHD7, NIBAN2, MSH3, PIK3CB, NAA15, KMT2E, SLC6A4, PRKAR2A, NCKAP5, DERL1, ANKIB1, AK1, BATF, PRC1, JUN, EEIG1,
NEDD9, DTD1, SPRED2, ATP8B1, SSU72, RUNX1, ASXL2, PLCB1, CYRIB, DCLK1, RALGAPA1, SMG7, FRAS1, ZNF217, TPD52L1, KRT81, RHOB, ATRX, ENSA, REV3L, DUSP16, AFF4, RPS6KA3, DIP2B, ARHGAP1,
NF1, H1-10, TASP1, KRT19, EEF2, FRS2, BCAS4, SSBP2, DNM2, CENPT, EDN1, ATP5F1E, TSC22D2, NRP1, AKAP13, SLC6A14, LTBP1, MBNL2, NPTN, ZFP36L1, CCNB1, KCNK15, MYH9, ARFGEF2, PPP3CA,
PSMA7, RBM6, ABR, ANKRD17, FYTTD1, AHCYL2, TNFRSF12A, SEPTIN9, ARL15, KTN1, BCL9L, CTSD, UBR5, UBA1, CLDN4, ETFA, EZR, ITGB1, ACTG1, PRKAR1B, SUCO, ST3GAL1, TENM3, EPHA4, TAF3,
TAOK1, SAMD12, NDUFAF6, H2AC6, TRIM28, SERF2, VPS72, CCT5, AP3D1, CD24, RAB22A, SLC20A2, EXT1, SERINC5, TBC1D22A, EPB41L5, SOX4, TNFRSF11B, PTPN21, GSE1, SGCG, SEPTIN7, DYNC1H1, PANK3, EHMT1,
ZNF609, AFF1, XKR6, SH3D19, HERC1, EIF3G, PKM, MSI2, RPL35, GALNT10, RDX, H3-3B, PRPF8, CENPB, PRDX1, DPYD, TYW1, BCL2L11, MYOF, DIS3L2, PCDHB16, FLNA, HS6ST3, PRKG1, YWHAZ,
MACC1, TPX2, TPD52, ATP11A, VPS13B, SEL1L, RNF130, ASCC3, CTBP2, PSME4, STAT1, LARP1, MDM2, HIF1A, WNK1, TJP1, CUEDC1, BCAS1, PSD3, BRMS1L, PARD3, PRKX, ZMIZ1, KCNMA1, TIMP3,
GPRC5A, LOC102724023, TRIP6, BABAM2, PPP2R2C, HERC4, AEBP2, AHDC1, GOLGB1, EIF4G1, BZW1, TMEM178B, LGALS3, TMSB10, PTBP3, PAPSS2, EIF3J, METRNL, ABCA12, PALLD, ERRFI1, RAB11FIP1, NRAS, PTPRK, NOLC1,
BZW2, TPM1, LOC112694756, ZNF254, TTC3, RPS17, GSPT1, ARHGEF3, CDC42BPB, KLF7, MYO5A, COBL, S100A14, CCSER2, BLTP2, MAPK6, KLF6, RAD23A, UBL3, TOP1, KSR1, NSD1, HSP90AA1, HELZ2, APP,
GTPBP4, HSPH1, NQO1, CDPF1, PPP1R7, VPS53, RCC2, VGLL4, GALNT15, TGFB2, CUX1, RTF1, HDAC8, THSD4, SH3KBP1, COL4A5, CERS6, PPP2R2A, RYBP, PRR11, DNAJC5, UBE2H, MYL6, KLF3, EML4,
STRN3, RGS6, SPAG9, MGLL, RANGAP1, S100A11, ZKSCAN1, BOD1L1, ELF3, PHB1, SPNS1, BICDL1, GPX4, MARK2, MIDEAS, MAP4K3, DNMBP, ATP6V0D1, GNPDA1, UBE2K, LMNA, MBOAT7, SCARB2, KRT18, RPS19,
TET3, NEBL, FBXO11, CDC42, USF2, TMSB4X, SQSTM1, ATP2B1, RSF1, SRRM2, BAZ2B, PRKCA, HSPB1, RPS15, JUP, PHLDA3, EIF2AK3, TMOD3, GSN, CASK, LYPD6B, LONRF2, NCOA3, UBC, MB21D2,
ARHGAP26, DDX42, S100A10, SPTBN1, OAZ1, RC3H1, ARF4, SYNPO2, UBL4A, RPL18A, RHOC, RBM10, GSK3B, RAD23B, HSPA9, IER3, PHAX, MAPK1, CACNG4, AGAP1, CSDE1, CHD4, SMURF1, SULF2, FNDC3B,
HIPK2, MARK3, LRRC58, VMP1, TSPAN15, ZFAND3, TNRC6A, MRTFB, SPATS2L, YWHAG, FOXJ3, LPCAT1, ITCH, MKNK2, SYTL2, PLK1, DDX24, HSP90AB1, USP15, VCL, DAAM1, CALM2, IER5L, DTNA, PTK2,
TAMM41, SCCPDH, SLC25A13, JMJD1C, CATSPERB, HDGFL3, CAPNS1, MED13L, FGF13, USP14, ATXN1, TRIO, HSPA8, CRABP2, RALB, ERC2, MYO1B, ARF1, MLPH, RMDN3, KIF5B, SLC7A5, FBXO22, NCOA6, RBMS1,
MAP3K20, RSU1, RPL28, TANC2, IGSF1, SLC39A11, PTPRE, DSTN, N4BP1, RHOBTB3, CAMKMT, SCAP, ARHGAP10, TASOR2, RBM15, KRT80, ACTN1, RBM47, LHFPL2, TMEM131L, EEF1A2, EDC3, GAK, BICD1, LRCH1,
CLTC, LPP, IREB2, BDP1, TPM4, STARD10, RAP1GDS1, CLU, GUK1, ARHGDIA, GTF2H3, RAB10, EIF1, TMEM63A, VCP, CLIP1, YME1L1, PHB2, FAM241A, ACTN4, CTNNA1, WSB1, MYH14, MYL12B, WAPL,
IRF2BPL, TUG1, HPCAL1, ABCC1, GULP1, RNF223, PPM1E, RNF10, TOM1L2, EXOC6B, U2AF2, GRB2, PHF14, EIF5, PRAG1, AAK1, ABCC3, CTNND2, CREM, IFI27, DDX5, ABTB2, FTH1, SERPINE1, SH3BP5,
SAMD4A, DIP2A, HSPB8, COL4A6, HNRNPU, S100A13, CCDC83, KDM5A, RIOK3, NFE2L2, PRSS23, GAPDH, NAV1, EIF5B, POTEF, ZNFX1, RNASE1, MRTFA, ULK1, INPP4B, MAST4, ANKRD11, H2AX, PSMD1, SETD5

Down-regulated or lower (498):
MBOAT1 SPTSSB DNM1 COXFA4 PDIA6 SASH1 RANBP9 ATG4B XPO1 RPL12 SOS1 CDK5RAP2 ARMC9 APBB2 BRIP1 ZHX3 VAV3 L2HGDH RB1CC1 TMEM135 TMX1 PRKCH WDHD1 STX5 IMMP2L
HEATR6 PRUNE1 TMCC1 IGFBP5 GPC6 PTRH2 GNAS RHEB IDH2 ZYG11B JARID2 TNRC18 MCM6 HACD3 GRHL2 PUS7 PIK3C2A MAP3K2 RAD51B RACK1 ADIPOR2 MYO5C INTS2 MBTD1 PLEC
EIF2AK1 BAZ1B GIPC1 GATA3 TUBB4B CADPS2 PLOD2 HMCN1 PLXDC2 FANCI TBCA AP2S1 LGR4 CYP20A1 POLA2 RPL30 LEPROT PDCD4 NOP58 TNRC6B MYO19 EEIG2 RTN3 PDPR CREBBP
IQGAP1 RPL14 ZNF367 RPL29 VIRMA NCOA1 NCAPG2 SETDB1 CALCR FAM120C MUSK SLC39A6 SCD CXXC5 CAV1 MIS18BP1 PPCDC SCAF11 CNNM3 XIAP SKP1 ESR1 RPS7 RPS6 PIEZO1
TMEM161B RAPH1 LRRFIP2 DLGAP3 TMEM205 RMND1 ZNF804B PPP1R13B ARL3 TRRAP NDUFS1 SYNE2 LSM14A NCOA2 NUP160 MBTPS1 RBL1 ADCY1 BICRAL ANLN RNF24 AOPEP FANCA NRG3 DCDC2
ATXN7L1 DCLRE1C TMEM245 RAB33B RPL18 ZNF33A COX6A1 VAV2 SLC7A2 DENND4C HEXA NUP155 SQLE ARSD MBD5 CFAP161 IVD TMBIM6 KDM3B KIAA0586 PRKD2 NCAM2 PUM2 RGS3 TRA2A
CLASP2 TRPS1 SLC24A3 P4HA1 RPS12 RPS9 LMAN2 ATXN7 CHD6 BRCA2 KDM2B CBX5 LDLR MCM4 EMSY KAT6B TMTC2 MACROD2 CENPP POLK CARMIL1 NPAS3 PAWR PMEPA1 WWOX
TMBIM4 NXNL2 SCUBE2 MIA3 AVL9 UTRN CADM1 EMP2 ELP2 FZR1 NUP205 STAG2 BMP7 ITM2B TBC1D5 SLC35E1 ANAPC16 DSPP GINM1 ZFR KANSL1 HAT1 TMED10 PRKDC DSCAM
HADHA CALR CEMIP2 POLR2A PHTF1 ZMYND8 ATF6B AKAP9 BCL2 LRP1B ARHGAP24 SLC38A1 TMEM150C GNGT1 CLSPN PFN1 RBM4B FPGS SGMS1 CCDC12 TAF15 DAGLB LRP5 AP2M1 NHSL1
MAP3K14 NBEAL1 AHNAK ZNF638 NFATC2IP FHIP2A ARSG DCTN5 SERINC3 RPN1 ARHGAP35 TUBB SDCCAG8 APOD RPL13A MASTL CORO1B LY6E SEMA3C MECOM RPL3 TACC1 RAB30 CRYBG1 GAPVD1
RPS2 SYTL4 SETX SATB2 CSTPP1 SCAI SLC11A2 PREX1 SACK1B ST6GALNAC2 NCAPD2 PPIB PPDPF TOPBP1 ATOSA STK24 MMS22L ERBB3 IFITM3 ST8SIA6 DYM HP1BP3 SDK1 UBR2 PIGU
CFAP44 MSH2 IGF1R NR2F2 CELSR2 PRLR KLHL36 DNPEP SLC44A1 SLC1A5 ABHD2 FGF12 GTF3C1 LIMS1 SYDE2 TRIM27 GALNT6 TOP6BL TLK2 RPS16 MAU2 ANAPC5 KIAA1958 IGFBP4 CHD9
PRKAR1A FBP1 ADAMTS19 DCPH1 SNX5 CEP350 EVL PCYOX1 GNB2 INSIG1 BPTF UBE3D HELLS CLN6 ERBB4 TAPBP RERE MON2 KPNA6 ITGB4 TCF25 LMBR1 JPT2 FREM2 DIDO1
USP32 NUCKS1 NHP2 SFXN2 BRAF CCDC170 TMED8 PPM1G ALMS1 TMEM164 SPIDR TMEM64 APPBP2 TGOLN2 CD81 PHF21A SKA2 DDHD1 SLC75A1 SORT1 PRKCE TIAM1 BMPR2 MCCC2 ASF1B
CDV3 KDELR1 RPS29 CA12 NT5C3A CKAP4 TRIR PBX3 CAND1 UBE4B FER BSG COPE STRBP RABEP1 NAP1L1 MACF1 NSD3 SLC4A10 NRIP1 STIL CLASP1 TP53BP1 SFI1 RPL10A
PPP1R21 VPS50 PTPRF FLOT2 ZNF398 EPHA6 BCL7C RPS18 SLC52A2 TUBD1 OXR1 MROH1 UBA3 LDLRAD4 PATJ MTBP SMIM14 GEN1 FXYD3 RIN2 CDK19 AMZ1 DDX6 CD63 NRBP1
KNTC1 MTSS1 COBLL1 BRI3BP COA1 IFI6 FLNB CST3 GMPS SUPT3H RPS5 CC2D1A PBRM1 TFDP2 NBEA SUMF2 PLEKHA6 ZSWIM5 SMURF2 XRCC6 PDIA3 IRS1 EXOC4 HSCB ATP1A4
FAM217B DCP1A TFF1 HIVEP3 HOOK2 PKIB PRRC2B JAK2 TTLL10 MAGI3 ATAD2 GRN PAFAH1B1 ELOF1 PCED1B NPNT KIAA0319L ADGRG6 ZFHX3 PBX1 SLC25A1 PARD6B CCDC138 SIPA1L3 CNKSR3
GTF2I LRIG1 ABCC5 MAPK14 GDI2 NUP58 GNAQ CFDP1 CDT1 POLE2 PARD3B UBXN7 UACA GNB1 DPY19L3 DCAF7 MAPK9 ZNRF1 ELAPOR1 BRCA1 AGR2 ILF3 DCAF10 CSE1L XBP1
MPP2 SMARCC2 FCHSD2 SETD2 RPS3 GFRA1 TUBA1B ADGRV1 PRKRIP1 BLM ARID2 FANCL COX6C DNAJC22 ATP1B1 RCL1 OS9 MALRD1 CERCAM HUWE1 TRPM7 NTN1 VDAC2
